Organism: Homo sapiens
Source: Harmonizome dataset CMAP Signatures of Differentially Expressed Genes for Small Molecules
Set type: small molecule perturbation
Association: gene-small molecule associations by differential expression of gene following small molecule perturbation
Measurement: gene expression by microarray

Increased expression (99):
- TYRP1 (tyrosinase related protein 1)
- MOCS1 (molybdenum cofactor synthesis 1)
- MBNL2 (muscleblind like splicing regulator 2)
- TACC1 (transforming acidic coiled-coil containing protein 1)
- PTGDS (prostaglandin D2 synthase)
- CDC14A (cell division cycle 14A)
- MED25 (mediator complex subunit 25)
- ALOX5AP (arachidonate 5-lipoxygenase activating protein)
- MALL (mal, T cell differentiation protein like)
- TH (tyrosine hydroxylase)
- KLF2 (KLF transcription factor 2)
- QTGAL (queuosine-tRNA galactosyltransferase)
- FGF4 (fibroblast growth factor 4)
- CHRNA3 (cholinergic receptor nicotinic alpha 3 subunit)
- AP2A2 (adaptor related protein complex 2 subunit alpha 2)
- RAB3A (RAB3A, member RAS oncogene family)
- MYCL (MYCL proto-oncogene, bHLH transcription factor)
- CLCA1 (chloride channel accessory 1)
- TCHH (trichohyalin)
- RNF122 (ring finger protein 122)
- MYO10 (myosin X)
- SLC25A23 (solute carrier family 25 member 23)
- SH3BP1 (SH3 domain binding protein 1)
- DOCK6 (dedicator of cytokinesis 6)
- HERC3 (HECT and RLD domain containing E3 ubiquitin protein ligase 3)
- PRDX2 (peroxiredoxin 2)
- PLEK (pleckstrin)
- CEMIP (cell migration inducing hyaluronidase 1)
- BEGAIN (brain enriched guanylate kinase associated)
- BIRC7 (baculoviral IAP repeat containing 7)
- PRKAR1B (protein kinase cAMP-dependent type I regulatory subunit beta)
- GCNT1 (glucosaminyl (N-acetyl) transferase 1)
- SCAPER (S-phase cyclin A associated protein in the ER)
- CXADR (CXADR cell adhesion molecule)
- FFAR2 (free fatty acid receptor 2)
- NTF3 (neurotrophin 3)
- NR4A2 (nuclear receptor subfamily 4 group A member 2)
- MCF2L (MCF.2 cell line derived transforming sequence like)
- DIAPH2-AS1 (DIAPH2 antisense RNA 1)
- NFAT5 (nuclear factor of activated T cells 5)
- CASP10 (caspase 10)
- NPIPB3 (nuclear pore complex interacting protein family member B3)
- FLI1 (Fli-1 proto-oncogene, ETS transcription factor)
- THBS3 (thrombospondin 3)
- ST3GAL5 (ST3 beta-galactoside alpha-2,3-sialyltransferase 5)
- SOS2 (SOS Ras/Rho guanine nucleotide exchange factor 2)
- MLLT10 (MLLT10 histone lysine methyltransferase DOT1L cofactor)
- RABGAP1L (RAB GTPase activating protein 1 like)
- MAFB (MAF bZIP transcription factor B)
- CCDC71 (coiled-coil domain containing 71)
- KIF13A (kinesin family member 13A)
- KRT17 (keratin 17)
- P2RX6 (purinergic receptor P2X 6)
- FBXO2 (F-box protein 2)
- GPD2 (glycerol-3-phosphate dehydrogenase 2)
- ARL15 (ARF like GTPase 15)
- DLC1 (DLC1 Rho GTPase activating protein)
- MYO1B (myosin IB)
- ETNK2 (ethanolamine kinase 2)
- SH3PXD2A (SH3 and PX domains 2A)
- HIVEP3 (HIVEP zinc finger 3)
- OAS2 (2'-5'-oligoadenylate synthetase 2)
- PPM1F (protein phosphatase, Mg2+/Mn2+ dependent 1F)
- LMAN1 (lectin, mannose binding 1)
- NR3C1 (nuclear receptor subfamily 3 group C member 1)
- RNASE2 (ribonuclease A family member 2)
- JPT2 (Jupiter microtubule associated homolog 2)
- KLK13 (kallikrein related peptidase 13)
- CYP1A2 (cytochrome P450 family 1 subfamily A member 2)
- SCAI (suppressor of cancer cell invasion)
- SERGEF (secretion regulating guanine nucleotide exchange factor)
- CFAP70 (cilia and flagella associated protein 70)
- CCL22 (C-C motif chemokine ligand 22)
- COL1A1 (collagen type I alpha 1 chain)
- FGF1 (fibroblast growth factor 1)
- TBC1D2 (TBC1 domain family member 2)
- FEZ2 (fasciculation and elongation protein zeta 2)
- RBM5 (RNA binding motif protein 5)
- RBFOX1 (RNA binding fox-1 homolog 1)
- GNG13 (G protein subunit gamma 13)
- PCNX1 (pecanex 1)
- AAGAB (alpha and gamma adaptin binding protein)
- SIGLEC6 (sialic acid binding Ig like lectin 6)
- HOXA10 (homeobox A10)
- NEAT1 (nuclear paraspeckle assembly transcript 1)
- TAOK1 (TAO kinase 1)
- SPTBN5 (spectrin beta, non-erythrocytic 5)
- PICK1 (protein interacting with PRKCA 1)
- BIN1 (bridging integrator 1)
- SNORA21 (small nucleolar RNA, H/ACA box 21)
- POFUT1 (protein O-fucosyltransferase 1)
- EXO5 (exonuclease 5)
- DOK1 (docking protein 1)
- ESR1 (estrogen receptor 1)
- NPHP1 (nephrocystin 1)
- TMEM242 (transmembrane protein 242)
- OSGIN2 (oxidative stress induced growth inhibitor family member 2)
- LY6G6C (lymphocyte antigen 6 family member G6C)
- PIK3CD (phosphatidylinositol-4,5-bisphosphate 3-kinase catalytic subunit delta)

Decreased expression (97):
- ABHD17B (abhydrolase domain containing 17B, depalmitoylase)
- ALKBH4 (alkB homolog 4, lysine demethylase)
- ALOX12P2 (arachidonate 12-lipoxygenase pseudogene 2)
- ARRB1 (arrestin beta 1)
- ATP8B2 (ATPase phospholipid transporting 8B2)
- BEX4 (brain expressed X-linked 4)
- C1orf159 (chromosome 1 open reading frame 159)
- C21orf91 (chromosome 21 open reading frame 91)
- CCT6B (chaperonin containing TCP1 subunit 6B)
- CHML (CHM like Rab escort protein)
- CHST10 (carbohydrate sulfotransferase 10)
- CIDEC (cell death inducing DFFA like effector c)
- CLN6 (CLN6 transmembrane ER protein)
- CLUHP3 (CLUH pseudogene 3)
- CRYBG3 (crystallin beta-gamma domain containing 3)
- CST6 (cystatin E/M)
- CTDP1 (CTD phosphatase 1)
- CYP1A1 (cytochrome P450 family 1 subfamily A member 1)
- DAPP1 (dual adaptor of phosphotyrosine and 3-phosphoinositides 1)
- DGKZ (diacylglycerol kinase zeta)
- DSCAM (DS cell adhesion molecule)
- FAM131A (family with sequence similarity 131 member A)
- FAM86C1P (family with sequence similarity 86 member C1, pseudogene)
- FGD1 (FYVE, RhoGEF and PH domain containing 1)
- FKBP10 (FKBP prolyl isomerase 10)
- FKBP14 (FKBP prolyl isomerase 14)
- FKTN (fukutin)
- FURIN (furin, paired basic amino acid cleaving enzyme)
- GABRB2 (gamma-aminobutyric acid type A receptor subunit beta2)
- GAMT (guanidinoacetate N-methyltransferase)
- GBP2 (guanylate binding protein 2)
- GID4 (GID complex subunit 4 homolog)
- GNG7 (G protein subunit gamma 7)
- GRTP1 (growth hormone regulated TBC protein 1)
- GUSBP3 (GUSB pseudogene 3)
- HIRA (histone cell cycle regulator)
- HSD17B11 (hydroxysteroid 17-beta dehydrogenase 11)
- IRAK4 (interleukin 1 receptor associated kinase 4)
- KYAT1 (kynurenine aminotransferase 1)
- LIN7A (lin-7 cell polarity scaffold A)
- LRP2 (LDL receptor related protein 2)
- MAP9 (microtubule associated protein 9)
- MAPKBP1 (mitogen-activated protein kinase binding protein 1)
- MC1R (melanocortin 1 receptor)
- MCC (MCC regulator of Wnt signaling pathway)
- MOCS3 (molybdenum cofactor synthesis 3)
- MON1B (MON1 vesicular trafficking associated B)
- NBEAL2 (neurobeachin like 2)
- NFE2L3 (NFE2 like bZIP transcription factor 3)
- NME6 (NME/NM23 nucleoside diphosphate kinase 6)
- ORAI3 (ORAI calcium release-activated calcium modulator 3)
- PANX1 (pannexin 1)
- PCDHA9 (protocadherin alpha 9)
- PECR (peroxisomal trans-2-enoyl-CoA reductase)
- PER3 (period circadian regulator 3)
- PLEKHO2 (pleckstrin homology domain containing O2)
- POTEKP (POTE ankyrin domain family member K, pseudogene)
- PRPH (peripherin)
- PRSS22 (serine protease 22)
- PYCR3 (pyrroline-5-carboxylate reductase 3)
- RAB3D (RAB3D, member RAS oncogene family)
- RANGRF (RAN guanine nucleotide release factor)
- RECQL4 (RecQ like helicase 4)
- RHBDF2 (rhomboid 5 homolog 2)
- RNASEL (ribonuclease L)
- RNF126P1 (ring finger protein 126 pseudogene 1)
- RNF25 (ring finger protein 25)
- SARS2 (seryl-tRNA synthetase 2, mitochondrial)
- SEMA4A (semaphorin 4A)
- SLC29A3 (solute carrier family 29 member 3)
- SMG1 (SMG1 nonsense mediated mRNA decay associated PI3K related kinase)
- SNX15 (sorting nexin 15)
- SOX9 (SRY-box transcription factor 9)
- SPSB1 (splA/ryanodine receptor domain and SOCS box containing 1)
- SUZ12P1 (SUZ12 pseudogene 1)
- TBX19 (T-box transcription factor 19)
- THRAP3 (thyroid hormone receptor associated protein 3)
- TRAPPC14 (trafficking protein particle complex subunit 14)
- TTC31 (tetratricopeptide repeat domain 31)
- TTC33 (tetratricopeptide repeat domain 33)
- TWSG1 (twisted gastrulation BMP signaling modulator 1)
- UBQLN4 (ubiquilin 4)
- UBXN6 (UBX domain protein 6)
- USP20 (ubiquitin specific peptidase 20)
- VAX2 (ventral anterior homeobox 2)
- VPS39 (VPS39 subunit of HOPS complex)
- VPS9D1 (VPS9 domain containing 1)
- WDCP (WD repeat and coiled coil containing)
- XYLT2 (xylosyltransferase 2)
- ZBTB22 (zinc finger and BTB domain containing 22)
- ZC3H12A (zinc finger CCCH-type containing 12A)
- ZMYM3 (zinc finger MYM-type containing 3)
- ZNF205 (zinc finger protein 205)
- ZNF34 (zinc finger protein 34)
- ZNF557 (zinc finger protein 557)
- ZNF571 (zinc finger protein 571)
- ZNF74 (zinc finger protein 74)

Gene set: prednisone-1478
